# BRD-K88510285_B675700.cdx_HT29_6.0_h_0.04_um

Organism: Homo sapiens
Source: Harmonizome dataset LINCS L1000 CMAP Signatures of Differentially Expressed Genes for Small Molecules
Set type: small molecule perturbation
Association: gene-small molecule associations by differential expression of gene following small molecule perturbation
Measurement: gene expression by L1000 assay

Increased expression (100):
- FN1 (fibronectin 1)
- GRB10 (growth factor receptor bound protein 10)
- IFRD1 (interferon related developmental regulator 1)
- EZR (ezrin)
- DNAJB9 (DnaJ heat shock protein family (Hsp40) member B9)
- DUSP1 (dual specificity phosphatase 1)
- IARS1 (isoleucyl-tRNA synthetase 1)
- DNAJA1 (DnaJ heat shock protein family (Hsp40) member A1)
- ME1 (malic enzyme 1)
- SIK1 (salt inducible kinase 1)
- KRT6A (keratin 6A)
- JUND (JunD proto-oncogene, AP-1 transcription factor subunit)
- AKR1C1 (aldo-keto reductase family 1 member C1)
- FHL2 (four and a half LIM domains 2)
- AKR1C2 (aldo-keto reductase family 1 member C2)
- IGHD (immunoglobulin heavy constant delta)
- PSAT1 (phosphoserine aminotransferase 1)
- HSPA5 (heat shock protein family A (Hsp70) member 5)
- ALDH1A1 (aldehyde dehydrogenase 1 family member A1)
- HSPH1 (heat shock protein family H (Hsp110) member 1)
- GADD45B (growth arrest and DNA damage inducible beta)
- GABPB1 (GA binding protein transcription factor subunit beta 1)
- KRT6B (keratin 6B)
- DUSP5 (dual specificity phosphatase 5)
- HSPB8 (heat shock protein family B (small) member 8)
- MIR22HG (MIR22 host gene)
- PMAIP1 (phorbol-12-myristate-13-acetate-induced protein 1)
- COCH (cochlin)
- HSPA13 (heat shock protein family A (Hsp70) member 13)
- NTRK2 (neurotrophic receptor tyrosine kinase 2)
- HMOX1 (heme oxygenase 1)
- HMGCS1 (3-hydroxy-3-methylglutaryl-CoA synthase 1)
- ATF4 (activating transcription factor 4)
- CDKN1A (cyclin dependent kinase inhibitor 1A)
- BLMH (bleomycin hydrolase)
- OSER1 (oxidative stress responsive serine rich 1)
- SLC3A2 (solute carrier family 3 member 2)
- KRT13 (keratin 13)
- ISG20 (interferon stimulated exonuclease gene 20)
- TIPARP (TCDD inducible poly(ADP-ribose) polymerase)
- ALDH3A1 (aldehyde dehydrogenase 3 family member A1)
- CARS1 (cysteinyl-tRNA synthetase 1)
- PFKFB3 (6-phosphofructo-2-kinase/fructose-2,6-biphosphatase 3)
- C3 (complement C3)
- TUFT1 (tuftelin 1)
- ARHGEF2 (Rho/Rac guanine nucleotide exchange factor 2)
- NAMPT (nicotinamide phosphoribosyltransferase)
- AKR1B10 (aldo-keto reductase family 1 member B10)
- EIF5 (eukaryotic translation initiation factor 5)
- XBP1 (X-box binding protein 1)
- HSPA1A (heat shock protein family A (Hsp70) member 1A)
- FASTKD5 (FASTK mitochondrial RNA regulator 5)
- ATF3 (activating transcription factor 3)
- FOSL1 (FOS like 1, AP-1 transcription factor subunit)
- NR4A3 (nuclear receptor subfamily 4 group A member 3)
- ELOVL5 (ELOVL fatty acid elongase 5)
- KLF9 (KLF transcription factor 9)
- 1060P11.3
- BAG3 (BAG cochaperone 3)
- TXNRD1 (thioredoxin reductase 1)
- INSIG1 (insulin induced gene 1)
- PER1 (period circadian regulator 1)
- DNAJB1 (DnaJ heat shock protein family (Hsp40) member B1)
- IL6ST (interleukin 6 cytokine family signal transducer)
- KRT5 (keratin 5)
- EPRS1 (glutamyl-prolyl-tRNA synthetase 1)
- NPC1 (NPC intracellular cholesterol transporter 1)
- TARS1 (threonyl-tRNA synthetase 1)
- NDRG1 (N-myc downstream regulated 1)
- TIMP3 (TIMP metallopeptidase inhibitor 3)
- HERPUD1 (homocysteine inducible ER protein with ubiquitin like domain 1)
- TRIB1 (tribbles pseudokinase 1)
- PPP1R15A (protein phosphatase 1 regulatory subunit 15A)
- SLC7A5 (solute carrier family 7 member 5)
- RSRC2 (arginine and serine rich coiled-coil 2)
- ADM (adrenomedullin)
- EIF1 (eukaryotic translation initiation factor 1)
- SLC7A11 (solute carrier family 7 member 11)
- HSPA6 (heat shock protein family A (Hsp70) member 6)
- SERPINH1 (serpin family H member 1)
- RIOK3 (RIO kinase 3)
- GPATCH8 (G-patch domain containing 8)
- RHOB (ras homolog family member B)
- DDIT4 (DNA damage inducible transcript 4)
- KRT17 (keratin 17)
- MAFF (MAF bZIP transcription factor F)
- DDIT3 (DNA damage inducible transcript 3)
- MCL1 (MCL1 apoptosis regulator, BCL2 family member)
- TSC22D3 (TSC22 domain family member 3)
- MAP1LC3B (microtubule associated protein 1 light chain 3 beta)
- PITX1 (paired like homeodomain 1)
- JUN (Jun proto-oncogene, AP-1 transcription factor subunit)
- ASNS (asparagine synthetase (glutamine-hydrolyzing))
- ABHD4 (abhydrolase domain containing 4, N-acyl phospholipase B)
- GARS1 (glycyl-tRNA synthetase 1)
- PKD1P1 (polycystin 1, transient receptor potential channel interacting pseudogene 1)
- SQSTM1 (sequestosome 1)
- CLU (clusterin)
- CHORDC1 (cysteine and histidine rich domain containing 1)
- CD55 (CD55 molecule (Cromer blood group))

Decreased expression (53):
ADGRE5, ALDOB, ANXA4, ARL6IP5, B3GNT1, BCL2L1, BMP4, CCND1, CYP3A5, DDB2, DHRS1, DUSP4, DUSP6, ELOVL6, ERBB2, FBP1, FKBP10, GATA2, GTF3A, H2BC5, HOXA10, HOXA5, HPGD, HSD17B11, IFIT1,
IMPDH2, ISG15, LGALS3, LGALS4, MMD, MRPL57, NES, NKG7, OLFM4, PIK3C2B, PLBD1, PRR7, RNF128, SCAND1, SLC35E2B, SLC3A1, SORL1, SOX4, SPRY1, SPRY2, TIMP1, TM4SF4, TMEM223, TP53I3, TRD,
TRDV3, TSPAN12, ZNF580
